Set: A549 TIE2 KINASE INHIBITOR 100NM 24H
Species: Homo sapiens
Database: Enrichr library Sciplex Drug Perturbation Signatures 2025
Set type: genes differentially expressed after treatment with a drug or compound
Resource: https://jaspar.elixir.no/

Up-regulated or higher (500):
PKM, NUP155, PRC1, RFC3, CDC37, TSEN2, MCM7, XRCC5, ANLN, ZNF26, ARMC7, TEAD1, EYA4, PTPN2, NEIL3, PRKACB, TFB1M, SAPCD2, SLC35F3, LIMCH1, ANXA1, RDH11, PBRM1, BTN3A3, MMS19,
POLR2L, PFN1, GGA2, CLIP1, ANKRD11, B4GALT4, UGDH, EMP3, RAD9A, AGFG1, GAPDH, RNF216, CMIP, RNF217, HNRNPA2B1, CNOT6L, TMTC4, FAF1, GCLM, TUBB, GALM, POLK, FKBP4, SNX1, PSMD14,
HSPBP1, RPS2, AURKAIP1, MORC4, CCDC137, NTRK3, NETO2, CYBA, GCLC, VPS72, VRK2, SPCS2, PCYOX1, FADS2, AKR1C3, ARB2A, YWHAE, SANBR, OSBP, AAK1, MIPOL1, ZNRF3, CHORDC1, PER3, TRIML2,
MAP2K2, HERC1, KPNA6, HSP90AB1, OSBPL10, VAPB, USP33, ASPM, FKBP3, AHCTF1, NOC2L, MRPS23, BUB3, RSRC2, FTH1, ILKAP, TMTC3, TAC4, PPP1R12C, ATP6V0D1, SMCHD1, RUNDC1, TNPO1, ACBD6, SMARCA5,
PSMD1, FASN, ASXL1, KIF14, ATXN7L1, TAOK1, MELK, PWWP2A, EMC10, TRIM16, LMNA, TAOK3, ITPRID2, ECE1, ARHGAP24, SLC6A6, NUCB1, MCM4, NIPBL, ADAM9, NR3C1, CMSS1, YWHAZ, SEMA3A, CLTC,
DNAJA3, FLNA, ZDHHC5, CRTC3, IGF1R, PECR, CHST11, PARN, BRCA1, PTMA, PAWR, NAV2, MYO1E, NRG1, SLC25A1, ALDH3A1, DIS3L2, UBE2N, COX5A, ROCK1, MAP4, XPO5, RPLP1, FANCI, ZNF75A,
ELF3, RANBP2, FANCA, SNX13, MPRIP, ZFHX3, SCARB1, RPS5, RNF13, GALNT11, PLEKHA6, PSPC1, SDC4, SNAP25, CCT3, USP6NL, VKORC1L1, ADCY8, CAPZB, SETD5, DCBLD2, STRBP, RNF149, AOPEP, HSP90AA1,
CLSTN1, RMND1, DICER1, LASP1, RXYLT1, TMEM267, SMAD3, LRRFIP1, FMNL2, ZFP36L1, CANX, ABTB3, HMG20A, ACTG1, MAML2, PPP2R2A, YME1L1, DMWD, PITPNM2, AP1B1, GDI2, NACC2, SSRP1, POU2F1, EIF5AL1,
HSPA4, ACOD1, CKAP5, KPNB1, RPL18, ABL2, TULP4, TGFBR3, PLXNB2, TNS3, CRLF3, KLF5, SLTM, ALG8, AVL9, CARMIL1, TGFB2, ITGB1, TMEM109, PLEKHM2, NSD3, SSR2, CCSER2, FLNB, HNRNPC,
NAE1, MKI67, ATP11A, EIF3D, COPB2, CCM2, PSMD2, SETX, LPAR1, FNBP4, ARHGAP21, PARD6B, MIB1, LARS1, DHCR7, PHB1, PRMT3, POTEF, SLC25A16, NRIP1, MMAB, PRPF8, TBCD, MRPS34, CD81,
IDH1, TRAPPC9, RAB40C, AGAP1, AP2S1, ILF3, HP1BP3, DAG1, PBK, ATP13A3, VCAN, RNF4, RNF103-CHMP3, RPL23A, KIF23, MCU, RBPJ, HEATR1, MYL6, ADIPOR2, SPC25, TSPAN4, SPSB1, SUPT3H, PTPN12,
CDK12, SRSF10, EREG, ALG13, SF3B2, ARIH1, NCAPG2, CCDC88A, TFDP2, H3-3B, TPX2, SEPTIN9, MACF1, KIRREL3, S100A10, CALM1, AGTPBP1, DDB2, FOXJ3, TPM3, DNAJC5, RAP1GAP, EIF3I, ECHS1, DNHD1,
NRP2, MAP7, PES1, TK1, WWC2, RPL37, CDC45, POLDIP3, PPHLN1, NAPB, RNF43, PLS3, RPAIN, GRIN2B, ASAP1, DUS1L, ZNF281, NCAPD2, FBXW11, COX6A1, LARP1, ACTN4, MYO1B, HMGA1, SUPT5H,
ECPAS, TMF1, H2AZ1, PRKAA1, CHD4, CHKA, CEP89, KEAP1, TBC1D14, DNPEP, FARP2, CLASP1, CDK6, NCOA2, RABGAP1L, HNRNPF, TKT, CAND1, INO80D, ATL3, TUBA1B, PNPT1, ACTN1, LARGE1, RPL5,
TIMELESS, DOCK10, UBE2R2, SERPINA2, EPN2, CHPT1, AHI1, AFG2A, KRTAP11-1, H2AZ2, KRT7, GNA11, PDE4B, KRT8, KRT18, ARL4C, RNF213, RPS6KB1, PHGDH, TLN1, NRP1, KLHDC4, KIF5B, KANK2, MCM8,
HADHA, RPL22L1, HECW1, ENO1, CANT1, ATP5F1B, NUSAP1, SKA2, RSF1, ARHGAP29, OAZ1, FAM222B, RHOA, DOCK1, NCEH1, ALDH3A2, LRP1B, S100A6, BMP4, SPTBN1, EMP2, NOL10, NUP93, PTPN11, FTL,
ORC4, HMGCS1, HELLS, MRPS21, DDX52, DIAPH3, NCKAP5, ATG7, GABRB3, CD320, LAMP1, SFPQ, HDAC2, CDC42BPB, RRAS2, RNASE3, ATRAID, KLF7, UXS1, DNMT1, UQCRFS1, MAGT1, DYNC1H1, ATP6V0E1, RPL7A,
PARD3, ARHGAP18, RDX, PRAG1, CENPE, HPS3, PTGES3, ALS2, GNPDA1, RBL1, EPB41, ADNP, PPP1R12A, COP1, USP8, FAM193A, CENPP, URI1, CNOT1, LARP4B, MYLK, MBNL2, TUBB4B, PPP2R5E, CEP128,
PRKDC, CEP295, DDI2, YWHAQ, EIF4B, REEP5, RPS20, DIXDC1, CSNK1D, PDE10A, RSRC1, SFMBT2, SMIM44, PPP4R3A, CALM2, VCP, KIF18B, RAB10, RBFOX2, RBPMS, SIMC1, TOP2A, LDHA, TAF3, CSNK2A2,
SQSTM1, TIGAR, INF2, AHNAK2, LBR, ANXA2, SIPA1L3, HSPA5, PA2G4, CCDC82, CENPM, HJURP, TBC1D5, EHD2, GRSF1, UBE2K, LONP1, BAIAP2L1, EPHX1, RPLP0, KIF3C, PDGFD, LGALS1, LCOR, DUSP16

Down-regulated or lower (500):
EHBP1, KAT6B, LPP, RBM6, TNKS2, DNAJC22, ROBO1, FAM13A, APP, RBM39, NCKAP1, APTX, CLTA, METTL16, RPS19, DENND5B, MED13L, HIP1, RNF145, SOS1, PHF14, IMMP2L, CERS6, PICALM, EIF4G3,
PNISR, UBC, ARHGEF28, CP, VASP, PPA2, MUC5B, NCOA6, RBL2, CFLAR, EVI5, ANKH, TMCC1, ZCCHC7, SRRM2, DNMT3A, STK24, GIGYF2, TEAD4, RFX3, ETF1, LRP8, CELF1, ITSN2, BMPR1A,
ARID1B, RAB1A, MDM2, XIAP, NCOA3, ELF2, HSD17B14, GSPT1, CYP24A1, CYP20A1, RIOK3, PTBP3, YAP1, SIK2, TAF1, TM4SF1, ZWILCH, PDE4D, TSG101, GPCPD1, CRTAP, STRN3, GULP1, BAZ1A, ZNF652,
PER2, SLC23A1, SLC35F5, BLTP2, RICTOR, KLF3, NECTIN2, ZNF644, CAPNS1, ATP1B1, TRIM27, RPL37A, PTPRK, LCLAT1, PLCB1, DBT, KIFC3, ZFAND6, KDELR1, BTAF1, TRIP4, TMBIM6, LRIF1, CLASRP, ACBD3,
CD44, FAM161A, SINHCAF, RPS16, SFXN5, BICDL1, MROH1, CD46, MTCL1, IGFBP3, JUP, PCBD2, ATP1B3, LRRC23, TPM1, ANXA4, ALCAM, SHLD2, GABPB1, CLINT1, THSD4, NIPSNAP1, SLC45A4, EZH1, KIAA1549,
LTAP1, SHTN1, AKAP10, TNRC6B, DNAJC1, PRMT7, ERBB3, NLGN4Y, PKN2, MON2, ZKSCAN1, SBF2, SMAD5, MFHAS1, TAF2, EGR1, EML4, SMG6, RBMX, FGB, AMIGO2, RPS7, RORA, SPATS2L, SHANK2,
RFX7, RASAL2, ST3GAL3, NIBAN2, PDE7A, TYW1, CACNA1D, WDR41, ELOF1, B4GALT5, P3H4, TM4SF20, PPP4R1, MEGF8, PLCB4, AGR2, CCNI, TARS1, FCGBP, CLASP2, COQ10B, ZFYVE9, PGM2L1, DIAPH2, TTC28,
MAP4K3, RHOT1, BRIP1, FLVCR1, RPRD2, DRAM1, KLHL42, WWP1, ZFYVE27, FYCO1, MTUS1, HDAC8, LDLRAD4, SPIDR, FBXL2, TRA2A, MECP2, TOM1L2, SNTB2, PSME4, N4BP2L2, BCL2L13, DKK1, ZNF33A, MIA3,
GATAD2A, HSD17B11, SLC41A2, NRDC, NUP210, PMM2, DNAH14, FAF2, SRGAP1, WIPF2, ARID2, MUC5AC, ZFAND3, AGO2, HLTF, H1-10, LONP2, DIP2C, USO1, SREBF2, PABPC1, NOSTRIN, INPP4B, NSMCE2, HERC2,
CNNM2, SESTD1, CCDC57, TNS4, POC1B, CTBP2, MSRB3, GINM1, TMEM192, ZMYM2, NEBL, ST3GAL1, SNRNP70, PTPRM, SLC25A21, POM121C, PTPRS, KIF13A, ADCY9, NOP53, PHLDB2, WRN, MAP3K20, GRAMD1B, UBE2E2,
P4HB, MKLN1, SLC46A1, CARS1, CDC16, BMPR2, AGPAT5, TRPM7, RPS17, RPS4Y1, FAM168A, PTER, SERINC3, AKAP13, SLC39A11, VSIG10, PTPRA, INTS7, LLGL2, PEMT, TNFRSF10B, AKR1C1, GPATCH8, PDE8A, SPPL2A,
FN1, ARHGAP26, CYFIP1, THSD7A, ZDHHC21, CST3, NUMB, PLPP3, FRMD3, KIAA1958, ZNF566, FOXO1, NFAT5, HOMER2, LGR4, SLC2A3, NR4A2, CSDE1, GSE1, CMC1, NUFIP2, CADM2, C5, FAM177A1, EP300,
SEC11A, FAM20B, CLIP2, ATXN1, PHC3, FBXO11, EFL1, SIL1, SMARCC1, ABCC3, PTGR1, SWAP70, CDK13, SCAPER, SLC49A4, IKBKB, EXT1, CCDC91, ADAMTS10, UBE2Q2, MRPL13, AVPI1, ATP6AP1, LPGAT1, BRD4,
TMC5, PTPRJ, SH3KBP1, ANTXR1, ANK3, TGOLN2, HILPDA, NCOA7, SMAD2, EZR, EIF3A, BMP6, NUDT19, SYAP1, ABCC2, GPRC5A, POM121, IRS2, PTPRG, PIKFYVE, AP2A2, DHX29, ANXA11, CPNE4, UIMC1,
UNK, ACTR2, RAD23B, GPX2, GDNF, TRAPPC12, BAZ1B, NFX1, CD2AP, IBTK, MITF, HEATR5B, ARF4, CATSPERB, STRN, MYO19, NTN4, CRK, REV3L, SEC24A, DYRK1A, SEZ6L2, EVA1C, ANKRD13C, KLF13,
SCD, CPPED1, HS2ST1, LUC7L, PHF21A, PSD3, RAB3GAP2, PRDX1, ZBTB20, FGG, FOCAD, BMPR1B, GOLGA4, RPL15, GLS2, CAB39, ATE1, CNTN1, NBEAL1, PRKCSH, PLA2G4A, CNOT2, UTRN, DAPK2, CLU,
CPLANE1, FNDC3B, BCAS3, EPS8, RAP1B, YY1, CDK19, AKAP12, LRMDA, CFH, RCOR1, PLPP1, RACK1, CSGALNACT1, IMMT, EIF4G2, WWOX, WDFY2, PLD5, UBR3, UBASH3B, ITGA3, SFXN1, ITGB4, DDB1,
ESYT2, ADAM17, BIRC6, COL4A5, PHF20, HGSNAT, EGFR, UBN2, PDIA3, NCOR1, CNTNAP3B, FOSL1, TFPI, ACSL3, RARS1, JMJD1C, CBR4, SLC38A1, ABI2, WASHC5, ATRN, PIAS1, ERC2, DRC8, SH3PXD2A,
GFPT1, TPM4, FHIT, ADGRG6, R3HDM1, LATS1, TSPAN14, SETBP1, ANKRD44, DNAJA1, MYO1D, PPP1R12B, USP34, ABHD17C, CTDSP1, CABIN1, SRSF11, FTO, ACTR3, SYT17, SLC33A1, CEP290, BSG, OTUD7B, RPL23,
GFM1, B4GALT1, NOVA1, AP3B1, WDR59, KMT2C, FAM107B, KIAA0319, PDPR, TRIP12, TRIO, SYT1, PCMTD1, ST6GAL2, SNX9, RPL30, ITGB5, KDM6A, TNRC18, CDC42BPA, STIM1, PAN3, UBE2E1, TMSB10, TMEM135
